# CPC020 VCAP 6H-BRD-A87848830-10.0

Organism: Homo sapiens
Source: Enrichr library LINCS L1000 Chem Pert
Set type: genes differentially expressed after treatment with a drug or compound
Resource: https://clue.io/

Up-regulated or higher (31):
- NRTN (neurturin)
- MIF (macrophage migration inhibitory factor)
- XBP1 (X-box binding protein 1)
- CCND1 (cyclin D1)
- CTF1 (cardiotrophin 1)
- AAK1 (AP2 associated kinase 1)
- SLC37A4 (solute carrier family 37 member 4)
- ADAM17 (ADAM metallopeptidase domain 17)
- JPT2 (Jupiter microtubule associated homolog 2)
- SKIC2 (SKI2 subunit of superkiller complex)
- PROM1 (prominin 1)
- DUSP3 (dual specificity phosphatase 3)
- FEZ2 (fasciculation and elongation protein zeta 2)
- PTH (parathyroid hormone)
- CYLD (CYLD lysine 63 deubiquitinase)
- AP2S1 (adaptor related protein complex 2 subunit sigma 1)
- ADM (adrenomedullin)
- TMCO1 (transmembrane and coiled-coil domains 1)
- ZNHIT3 (zinc finger HIT-type containing 3)
- RNMT (RNA guanine-7 methyltransferase)
- KAZALD1 (Kazal type serine peptidase inhibitor domain 1)
- CCL5 (C-C motif chemokine ligand 5)
- CHD8 (chromodomain helicase DNA binding protein 8)
- HNRNPH2 (heterogeneous nuclear ribonucleoprotein H2)
- BMAL1 (basic helix-loop-helix ARNT like 1)
- LHCGR (luteinizing hormone/choriogonadotropin receptor)
- FUBP1 (far upstream element binding protein 1)
- CD163 (CD163 molecule)
- XK (X-linked Kx blood group antigen, Kell and VPS13A binding protein)
- EHMT1 (euchromatic histone lysine methyltransferase 1)
- ARHGEF3 (Rho guanine nucleotide exchange factor 3)

Down-regulated or lower (2):
- ATXN7L1 (ataxin 7 like 1)
- GNAI2 (G protein subunit alpha i2)
